LJP009 HEPG2 24H-GSK1059615-10
Homo sapiens, Enrichr library LINCS L1000 Chem Pert

Set type: genes differentially expressed after treatment with a drug or compound
Resource: https://clue.io/

Up-regulated or higher (27):
LRP10 TCL1A CDKN1A MAP1B SOX4 ANXA3 TNFRSF10B SFN DUSP6 TNFRSF21 SLC39A4 SESN1 CASK BST2 COL4A5 H2BC12 BTN3A2 BAG3 VGLL4 ZMAT3 FOSL1 PLK2 MCL1 TFF1 MEIS1
RPS27L PHLDA3

Down-regulated or lower (72):
- IGFBP5 (insulin like growth factor binding protein 5)
- CXCL12 (C-X-C motif chemokine ligand 12)
- IDI1 (isopentenyl-diphosphate delta isomerase 1)
- LTF (lactotransferrin)
- CCL20 (C-C motif chemokine ligand 20)
- RRM2 (ribonucleotide reductase regulatory subunit M2)
- HMGCS1 (3-hydroxy-3-methylglutaryl-CoA synthase 1)
- CD24 (CD24 molecule)
- TSPYL5 (TSPY like 5)
- DCN (decorin)
- C14orf132 (chromosome 14 open reading frame 132)
- TMEM176A (transmembrane protein 176A)
- PAPSS2 (3'-phosphoadenosine 5'-phosphosulfate synthase 2)
- CDK1 (cyclin dependent kinase 1)
- ALOX5 (arachidonate 5-lipoxygenase)
- CDH1 (cadherin 1)
- S100A8 (S100 calcium binding protein A8)
- GGH (gamma-glutamyl hydrolase)
- CLIC3 (CLIC family member 3)
- TAGLN (transgelin)
- GALNT3 (polypeptide N-acetylgalactosaminyltransferase 3)
- SCD (stearoyl-CoA desaturase)
- CLU (clusterin)
- SLC27A2 (solute carrier family 27 member 2)
- ACTA2 (actin alpha 2, smooth muscle)
- IL1R1 (interleukin 1 receptor type 1)
- XYLT1 (xylosyltransferase 1)
- IGFBP2 (insulin like growth factor binding protein 2)
- COL3A1 (collagen type III alpha 1 chain)
- SOX11 (SRY-box transcription factor 11)
- FST (follistatin)
- LUM (lumican)
- MAL (mal, T cell differentiation protein (MAL blood group))
- ROBO1 (roundabout guidance receptor 1)
- KIT (KIT proto-oncogene, receptor tyrosine kinase)
- MCM5 (minichromosome maintenance complex component 5)
- SLC1A1 (solute carrier family 1 member 1)
- NUSAP1 (nucleolar and spindle associated protein 1)
- RNASE4 (ribonuclease A family member 4)
- THBS2 (thrombospondin 2)
- MSMO1 (methylsterol monooxygenase 1)
- UBE2C (ubiquitin conjugating enzyme E2 C)
- TMEM45A (transmembrane protein 45A)
- SKP2 (S-phase kinase associated protein 2)
- TOP2A (DNA topoisomerase II alpha)
- GOLT1B (golgi transport 1B)
- HMGCR (3-hydroxy-3-methylglutaryl-CoA reductase)
- S100A9 (S100 calcium binding protein A9)
- TMEM176B (transmembrane protein 176B)
- TMSB15A (thymosin beta 15A)
- FABP7 (fatty acid binding protein 7)
- CYP51A1 (cytochrome P450 family 51 subfamily A member 1)
- PLA2G2A (phospholipase A2 group IIA)
- GATM (glycine amidinotransferase)
- PECAM1 (platelet and endothelial cell adhesion molecule 1)
- SLC12A7 (solute carrier family 12 member 7)
- HOPX (HOP homeobox)
- SLC2A10 (solute carrier family 2 member 10)
- DHCR7 (7-dehydrocholesterol reductase)
- FDFT1 (farnesyl-diphosphate farnesyltransferase 1)
- MGP (matrix Gla protein)
- COL6A3 (collagen type VI alpha 3 chain)
- ASS1 (argininosuccinate synthase 1)
- POSTN (periostin)
- NR2F1 (nuclear receptor subfamily 2 group F member 1)
- COL5A2 (collagen type V alpha 2 chain)
- ADIRF (adipogenesis regulatory factor)
- ACAT2 (acetyl-CoA acetyltransferase 2)
- CYP1B1 (cytochrome P450 family 1 subfamily B member 1)
- COL1A2 (collagen type I alpha 2 chain)
- CDC50B (cell division cycle 50 P4-ATPase accessory subunit B)
- HBB (hemoglobin subunit beta)
